Organism: Homo sapiens
Source: BioGRID ORCS
Library: CRISPRn Minipool (Murphy, 2017) (CRISPRn, knockout, Cas9)
Format: Pool, phenotype screen
Genes scored: 1120
Analysis: DESeq2
Hit criterion: Score.1 (Log2) < -1.0
Study: Goodwin JM (2017), PMID 28877469

Hits (73):
- FERMT2 (FERM domain containing kindlin 2): Log2 -3.14
- PDPK1 (3-phosphoinositide dependent protein kinase 1): Log2 -2.93
- MTOR (mechanistic target of rapamycin kinase): Log2 -2.38
- RBM14-RBM4 (RBM14-RBM4 readthrough): Log2 -2.35
- RPTOR (regulatory associated protein of MTOR complex 1): Log2 -2.32
- NBAS (NBAS subunit of NRZ tethering complex): Log2 -2.31
- ACTR3 (actin related protein 3): Log2 -2.3
- RHEB (Ras homolog, mTORC1 binding): Log2 -2.26
- SMAD4 (SMAD family member 4): Log2 -2.22
- AMBRA1 (autophagy and beclin 1 regulator 1): Log2 -1.93
- TAX1BP1 (Tax1 binding protein 1): Log2 -2.09
- TARDBP (TAR DNA binding protein): Log2 -2.06
- PRRC2A (proline rich coiled-coil 2A): Log2 -2
- TELO2 (telomere maintenance 2): Log2 -1.29
- DCAF7 (DDB1 and CUL4 associated factor 7): Log2 -1.97
- PTPN23 (protein tyrosine phosphatase non-receptor type 23): Log2 -1.97
- RAB5C (RAB5C, member RAS oncogene family): Log2 -1.96
- PGGT1B (protein geranylgeranyltransferase type I subunit beta): Log2 -1.92
- IPO9 (importin 9): Log2 -1.92
- USP8 (ubiquitin specific peptidase 8): Log2 -1.92
- MLST8 (MTOR associated protein MLST8): Log2 -1.91
- RBSN (rabenosyn, RAB effector): Log2 -1.87
- HGS (hepatocyte growth factor-regulated tyrosine kinase substrate): Log2 -1.14
- YY1 (YY1 transcription factor): Log2 -1.74
- METTL3 (methyltransferase 3, N6-adenosine-methyltransferase complex catalytic subunit): Log2 -1.73
- RAC1 (Rac family small GTPase 1): Log2 -1.71
- EIF5AL1 (eukaryotic translation initiation factor 5A like 1): Log2 -1.7
- EIF5A (eukaryotic translation initiation factor 5A): Log2 -1.7
- GOLT1B (golgi transport 1B): Log2 -1.68
- METTL14 (methyltransferase 14, N6-adenosine-methyltransferase non-catalytic subunit): Log2 -1.43
- TTI1 (TELO2 interacting protein 1): Log2 -1.63
- GABPB1 (GA binding protein transcription factor subunit beta 1): Log2 -1.39
- SRSF6 (serine and arginine rich splicing factor 6): Log2 -1.6
- ACTR2 (actin related protein 2): Log2 -1.59
- GNB1L (G protein subunit beta 1 like): Log2 -1.45
- ARPC4 (actin related protein 2/3 complex subunit 4): Log2 -1.44
- CDC42 (cell division cycle 42): Log2 -1.41
- ZPR1 (ZPR1 zinc finger): Log2 -1.41
- CSNK2B (casein kinase 2 beta): Log2 -1.24
- RICTOR (RPTOR independent companion of MTOR complex 2): Log2 -1.38
- TLN1 (talin 1): Log2 -1.33
- DYRK1A (dual specificity tyrosine phosphorylation regulated kinase 1A): Log2 -1.32
- VPS8 (VPS8 subunit of CORVET complex): Log2 -1.31
- TOMM20 (translocase of outer mitochondrial membrane 20): Log2 -1.31
- PTK2 (protein tyrosine kinase 2): Log2 -1.31
- ZNRF3 (zinc and ring finger 3): Log2 -1.28
- DHX36 (DEAH-box helicase 36): Log2 -1.28
- TSC22D2 (TSC22 domain family member 2): Log2 -1.27
- DPH2 (diphthamide biosynthesis 2): Log2 -1.26
- KTI12 (KTI12 chromatin associated homolog): Log2 -1.25
- ACTR3B (actin related protein 3B): Log2 -1.19
- NSMCE1 (NSE1 component of SMC5/6 complex): Log2 -1.18
- MAPKAP1 (MAPK associated protein 1): Log2 -1.17
- RBM39 (RNA binding motif protein 39): Log2 -1.13
- TNS3 (tensin 3): Log2 -1.12
- TTI2 (TELO2 interacting protein 2): Log2 -1.12
- CEP43 (centrosomal protein 43): Log2 -1.12
- TOMM40 (translocase of outer mitochondrial membrane 40): Log2 -1.12
- GTF2H3 (general transcription factor IIH subunit 3): Log2 -1.09
- GTF2H4 (general transcription factor IIH subunit 4): Log2 -1.09
- YAE1 (YAE1 maturation factor of ABCE1): Log2 -1.07
- COP1 (COP1 E3 ubiquitin ligase): Log2 -1.07
- PYGO2 (pygopus family PHD finger 2): Log2 -1.05
- NFE2L2 (NFE2 like bZIP transcription factor 2): Log2 -1.04
- RPLP1 (ribosomal protein lateral stalk subunit P1): Log2 -1.04
- DPH1 (diphthamide biosynthesis 1): Log2 -1.04
- TPT1 (tumor protein, translationally-controlled 1): Log2 -1.03
- UBR5 (ubiquitin protein ligase E3 component n-recognin 5): Log2 -1.03
- ILK (integrin linked kinase): Log2 -1.02
- CMIP (c-Maf inducing protein): Log2 -1.02
- RACK1 (receptor for activated C kinase 1): Log2 -1.01
- URM1 (ubiquitin related modifier 1): Log2 -1.01
- STK11 (serine/threonine kinase 11): Log2 -1

Screen: Regulators of TAX1BP1 abundance in H4
targeted mini-pool screen for genes whose depletion results in decreased TAX1BP1 levels as determined by GFP-tag and FACS sorting
Cells: H4 (Glioma Cell Line)
Setup: Timecourse, 7 Days
Phenotype: protein/peptide accumulation
